Gene set: MCF7 TRANYLCYPROMINE 100NM 24H
Species: Homo sapiens
Database: Enrichr library Sciplex Drug Perturbation Signatures 2025
Set type: genes differentially expressed after treatment with a drug or compound
Resource: https://jaspar.elixir.no/

Up-regulated or higher (499):
ZNF43, OAZ1, SVIL, TASOR, REST, INPP4B, SLC39A6, WAC, GAPVD1, PLEC, SF1, KDM4A, SMC3, RPL10A, RPL13A, NRDE2, UBE2H, RPL28, ABHD2, POGZ, PABPC1, MED13, TUFT1, PCNP, ARSD,
RXYLT1, MYOF, ARFGEF1, CAP1, ATP11B, RPL9, PRKAR1A, USP54, KMT2A, CEP290, RPS20, EPHA4, STAU1, XRCC4, PCBP2, SLC30A6, TUBD1, PRKAA1, GATA3, NT5DC1, LOC102724023, TPM4, CALM1, CSDE1, ELP4,
SLC2A4RG, ATXN7L3B, RPS4X, SERP1, GPRC5C, KLF6, NHP2, FBXW8, ACTR2, MRPL13, ZRANB3, ZBTB38, OSBPL10, ITGB5, ULK1, ZNF652, PRKRIP1, ACAP2, TTC28, UQCRH, ZNF518A, KRT80, CLASP2, CEP95, NEDD1,
MARVELD3, RPS8, TIPARP, SH3BP5, HS3ST3A1, EEF1D, PAFAH1B3, USP34, PTPN12, ERGIC3, TRAF5, DAND5, RPL18, KIF16B, SMARCC2, QSER1, CSNK2A2, CORO1B, GAREM1, XPR1, MCM6, TMEM117, AZIN1, PEX14, ERGIC1,
GIPC1, FOS, SLC6A14, MBD5, RPS3A, GLRA3, TFF3, FIGN, VIRMA, RPL34, GPRC5A, UBE3A, PNKD, POMT1, PDCD4, IARS1, ARF1, ZNF609, NUDT5, NCOA3, LARP4, KIF23, BSG, SCAND1, PDIA3,
COBLL1, SNX17, RPL8, AURKAIP1, KLHL8, PSMD12, PDE8A, HID1, ATP5MJ, IGFBP5, SERF2, UBE2D3, EYA2, DNAJB6, RPS7, FNBP1, PLOD2, NUP210L, COA1, TNRC6B, MB21D2, IGBP1, DCAF7, NRIP1, NCAM2,
FAR1, UBE2E1, ERC2, CLSTN1, PTEN, LOC112694756, KYNU, EHMT2, RACK1, GTF2I, SETD5, CRY1, HMCN1, RPS10, FNBP4, LY6E, ZNF148, MCM7, ATXN1, PAPSS2, HSPA9, RPS16, NLK, RPL37, ARL15,
RPL23, DNM2, FLNB, ANAPC4, PDE7A, RPS27, TAOK1, SPTBN2, YWHAQ, RPL31, TASP1, SLC25A21, ARMH4, YWHAB, H2AZ2, SMG1, SF3B2, BASP1, PTPRF, LRRFIP1, SSR3, LGALS3, BICD1, GLO1, DNAJC5,
FBXO16, FBXO9, ZNF91, FXYD3, MDGA2, FDFT1, PAN3, ATP1B1, YME1L1, PREX1, ARHGAP5, RPL12, TJP1, PTPRA, ARB2A, UBE2B, BAZ1A, PHB2, PPP1R13B, AGR3, ABHD12, AGR2, TRIM37, PACS2, BMP7,
HIP1, COX5B, SRPK1, GAPDH, TMEM168, CACUL1, PRDX5, RTF2, EFNA5, PDIA6, CCDC170, SNX27, SSR4, MFGE8, TPRN, SLC25A25, CRCP, EEF2, RBM3, MTPN, TMEM18, CLDN3, TATDN1, ZNF160, TBL1XR1,
DUT, FLNA, PHLDA2, AHNAK, MGP, TMEM97, FXR1, HDAC1, SMARCA4, KIF13A, SCAF8, BUD23, TACC2, INO80, RPL23A, DCLK1, VPS72, BMP2K, RBM15, MECOM, SPNS1, GSN, EEF1A2, IREB2, LEPROT,
MAP4, TPT1, CERS6, CDPF1, CAMSAP2, STYXL1, GNA14, IDE, SAMD1, TEAD3, LAMC1, PSMA5, MRTFA, HNRNPU, METRN, DCAKD, RPS11, CDIPT, KIAA0319L, CLIP1, VMP1, CNOT10, BCAS1, STIP1, MAP3K2,
RPS2, NVL, SORCS1, HSD17B10, RPL7, PSME4, CARNMT1, XBP1, PCNA, HEXA, PPM1D, XIAP, MREG, RSBN1L, PRPF3, RERE, PHLDB3, CCDC18, MYL12A, RNF168, HNRNPA2B1, ESYT2, MYH9, STARD10, RPLP0,
GLTP, IQGAP1, SESN1, TOB1, SMIM14, CBX5, MYL6, THADA, UBE2R2, RPS28, SEZ6L2, CST3, BRD4, GNB2, GFM1, TRAP1, SLC38A9, XPC, PRDX2, TFF1, RPS6, SET, HDGFL3, BRD3, DOP1B,
AAK1, NAALADL2, FAM107B, AKAP11, NOCT, RABGAP1, PGR, ATP8B1, ASTN2, R3HDM1, UTRN, ANLN, RPL30, ZFP64, RPS9, PLIN3, TSC22D2, TMED10, SUMF1, RPS17, SSBP2, ATF5, SRSF11, CHD4, SPECC1,
FBXO11, ECE1, SEC16A, SMG6, THSD4, ATAD2B, RPL39, FIS1, RPL19, SIN3A, MYO9A, GATAD1, MTHFD1L, RPS23, CUEDC1, PRRC2B, RPLP1, MYO1D, NF1, RSL24D1, TPI1, RPL15, GOLGA2, RPS14, HIPK3,
ANAPC16, ECI1, METAP2, PCYT1A, MED13L, LDLR, UGDH, RPL18A, SEMA3C, SCRN1, GRID1, LNX1, DSTN, EEIG1, CREBRF, EGR1, DEK, RABGAP1L, GRAMD1A, RPS29, ITPK1, EIF3H, DIAPH2, SSR1, TMCC1,
BBOF1, COX7A2, GOLGB1, RPS25, EIF4B, AGO3, PAIP2, COX8A, PIGX, SUPT20H, RNFT2, KCTD3, SASH1, AGAP1, ADAMTS19, CLDN4, LTAP1, TMSB10, OXR1, NECTIN2, RPS18, BAZ2B, CNNM2, MPP2, APRT,
EIF3M, RPS3, EZR, KPNA6, TTI1, MYO1E, REPS1, ACTN1, RPS27A, JMJD1C, TAX1BP1, CTSD, AP4E1, FAM133B, KDELR1, RPL11, RPL3, PWWP2A, FOXK2, ACTR3, YWHAZ, CSE1L, NMD3, PRKDC, PICALM,
DLC1, ARID2, ATXN10, PTBP3, ARHGAP32, SEC13, PFN1, MTSS1, HSPB1, GINM1, BMERB1, SCUBE2, RPL37A, BRIP1, SLC7A2, ZMYND8, MKLN1, ZSWIM5, NR3C1, NCEH1, RPS15, KLHL24, DDX17, ZFAND6

Down-regulated or lower (499):
RALGAPA2, EHBP1, SPAG9, AREG, PTPN11, DNMBP, NOC2L, MZT2B, TEX14, VPS53, DMXL1, AGTPBP1, HS2ST1, DHX15, LRBA, PIK3CB, CSTF3, PIAS1, PARD3B, RNF130, PRPF38B, RNF34, EVL, CPSF1, TOP2A,
UVRAG, IGF1R, TRIM56, PRRC2C, EMP2, TUBB4B, NXNL2, UBR3, KRT18, SYNE2, KMT2C, PCBP3, PHTF1, DENND4C, LRMDA, PHIP, MARK3, ZC3H13, CAMK2G, BRD10, AKAP9, ZBTB35, LARGE1, DRAM1, CACNG4,
PPRC1, SATB2, LRP5, P4HB, FAF1, NFIB, LRCH3, RAP2C, HECTD4, APBB2, DLGAP3, DENND1A, TRPM7, VAPB, LRP1B, DCAF1, CMIP, SND1, DSCAM, DPP3, PIEZO1, WDFY3, RPN1, THOC2, PDSS2,
BTBD9, ANKRD11, TCF7L2, SLC38A2, CALCR, SYT10, ELP2, MRPS25, TOP2B, CREBBP, FAM222B, TTC17, ZFHX3, SCARB2, MAP7, GTF3C2, NAP1L1, QKI, PDZRN3, SELENOI, RAB11FIP3, TET2, TBC1D12, PTPN1, PTPN4,
NFAT5, PTRH2, CENPF, LAMP2, CAMK1D, STARD13, AKAP13, TK1, BCL2L1, TANC2, RANBP17, ANKRD52, FRMD5, GFRA1, MAML3, BTF3L4, SSB, GSK3B, HSPA1A, ZNF107, OS9, RHOBTB3, RTN4, TCERG1, NT5C3A,
ZCCHC2, YY1, CELSR2, ZHX2, RPS6KB1, DDX6, GDNF, SBNO1, SIPA1L1, PBX1, BCL2, ST8SIA4, NPLOC4, DYM, MBTD1, NAPEPLD, TOM1L2, CWC27, EPS15L1, UPF2, GLG1, PATJ, BFAR, BCL9L, GPATCH2,
TTLL10, DTNB, SON, NCOR1, HS6ST3, TYW1B, HSPA5, HM13, ARHGAP35, MAPK1IP1L, PLEKHA5, PPM1E, KLHL20, EIF4G3, PIK3R1, NKAIN1, CDKAL1, RHEB, PEAK1, MTF2, NRG3, SYT1, MCM3, NOP58, SHTN1,
DAAM1, SRGAP1, WWP1, ETFA, USP32, CPAP, VGLL4, ERH, MAP3K20, SREBF1, R3HDM2, GATAD2B, ASXL2, GNGT1, PPA2, FBXW4, DCDC2, CDK13, BABAM2, FGF12, CDC42BPA, CLIC4, NUP205, JAK2, UNC45A,
KIF4A, CHMP1A, ADARB1, RFX7, PSMD4, UBN1, EPB41L5, ANKS1B, LPCAT1, NSD1, RAD51B, CHD1L, PRMT2, GMDS, HSP90AA1, BRWD1, PAPOLA, COX7C, NFATC2, FANCI, SIPA1L3, FAM120AOS, IFI6, UBTF, OST4,
PIP4K2A, ARHGAP17, MRTFB, PKIB, EPB41L2, CC2D1A, MED12L, DPY19L4, DCPH1, CLTA, CBL, MACROD2, SMYD3, DIDO1, PPP4R3A, FAM193B, FAM120A, GANAB, PTPRK, TOMM70, SLC25A29, CDYL, PHF21A, XPO5, LYPD6,
UBE3C, STAT2, KIF5B, TNKS2, RFC2, DTNA, RNASE1, LDLRAD4, MAP4K4, KPNA2, TIAM2, SCD, ELOVL5, HSPD1, C2CD3, BOD1L1, MACF1, STRN3, JARID2, DIPK2A, UBR5, ACTG1, CCSER1, SPIRE2, SPPL3,
HIPK2, FOXJ3, GOLPH3, NRCAM, CARMIL1, SQLE, SUCLG2, PLEKHA6, ZMYM4, MYO6, RFWD3, AUTS2, CDK17, ABL2, GRHL2, ZCCHC17, SCAF11, NR6A1, AVL9, GNB1, LIN52, CA12, XPOT, E2F3, PSMD7,
RNF216, SLC16A7, EPN2, ADD1, PKM, RASSF8, FANCA, ZDHHC20, GPR137C, UACA, SLTM, AURKA, FRYL, NOL4L, THOC7, TRIP12, SBF2, VWA8, BRCA1, VPS13B, DYNC1H1, ADPGK, GRN, ANKRD17, WWOX,
AGO2, TEAD1, CCT2, ARIH2, TBL1X, CTNND2, BAZ2A, JPT1, ZC3HAV1, HIVEP1, TRIO, UBE2G1, NTN1, ARID4B, TMPRSS4, CCNT2, UBE2E3, MDN1, EIF4A3, DENND1B, ARFGEF3, PARD6B, NOTCH3, MSRA, BICRAL,
PRLR, MTA3, PTK2, DIAPH1, ZMYND11, CUL5, SKA2, UBC, RBSN, PRKCH, GTF2IRD1, CIP2A, DNAJC1, JADE3, ELOF1, RPAP2, KIAA1958, KRT19, APLP2, ATP6V1H, THRB, DHX9, NOS1AP, SPATS2, MYO5A,
SETDB1, LAPTM4A, CLTC, CPA6, VPS13C, GNAQ, ABCA5, MSL1, SAP130, PRKCE, DAG1, PTPN3, IWS1, DDX56, DCTN5, TMEM132A, FUT8, PI4KA, PRKCI, HUWE1, H1-10, SLC12A9, PPIB, NPAS3, IMMT,
SLC27A4, SLC25A24, NSD3, ST8SIA6, NACC1, NPNT, CAPRIN1, ICMT, TRAPPC9, TNS3, PLXDC2, IST1, PLCB1, BCAS4, RPRD2, MAL2, GINS1, MCU, SMAD2, CLPTM1, SDK1, RBM6, ZNF236, CNKSR3, TOP1,
FZR1, MSI2, AFAP1, KMT2D, ZNF638, NHSL1, SETD3, SFXN2, DDX54, CUX1, PACS1, RABEP1, COP1, RGS12, CCT6A, RNASE3, MPRIP, NRDC, SLC38A10, SPOPL, BAG3, RAB11FIP1, WDR47, CSAD, CEP128,
MNAT1, RBM47, RAPGEF2, HDLBP, KIAA0586, CLASP1, IMMP2L, KDM5B, TBC1D9, DIP2B, ADI1, NRP1, ASH1L, RAB33B, FBXL17, HIVEP3, DSPP, H2BC5, AK3, POLR1A, IFRD1, ZMYM2, ITPRID2, SLC24A3, SENP6,
RNGTT, MEIS1, KDM2A, MALRD1, EIF4G1, TFDP2, MMP16, EIF3A, BCAS3, EXOC6B, TRRAP, SRPK2, ZBTB2, PANK3, TMEM164, INF2, EXT1, HSP90AB1, CDC42SE2, PTMS, NAP1L4, SEC63, PLEKHA8, PCM1
